Gene set: L-703606
Species: Homo sapiens
Database: Enrichr library LINCS L1000 Chem Pert Consensus Sigs
Set type: genes differentially expressed after treatment with a drug or compound
Resource: https://maayanlab.cloud/sigcom-lincs/#/Download

Up-regulated or higher (247):
A2M, ACSL1, ACSL3, ACTA2, ACTG2, ACTN1, ADD3, ADGRL2, AKR1C1, AKR1C2, ALB, ANK2, ANXA6, APOD, APOLD1, AQP1, AREG, ASAP1, ASPH, ATP10D, ATP2A2, ATRX, AUTS2, AZGP1, B4GALT5,
BCAT1, BICC1, BICD2, CA2, CALML3, CAPN3, CBFB, CCNE2, CD36, CEACAM1, CFD, CHD7, CHD9, CHFR, CKM, CLCA2, COL6A2, COL9A2, CRYAB, CTPS1, CTSV, CUEDC1, CX3CL1, CXCL2, CXCL5,
CYB561, DCBLD2, DEFB1, DGKD, DHCR24, DIP2C, DKK3, DLK1, DPYSL3, E2F2, EIF1AY, ELN, ENPP2, ERMP1, EXOC5, FABP4, FABP5, FAM107A, FASN, FERMT2, FHL1, FHOD3, FKBP10, FLNA, FMO2,
FOXC1, FOXN3, FST, FSTL1, G0S2, G6PD, GAS1, GATM, GBE1, GEM, GGH, GNAS, GNG11, GOLGA8A, GPC3, GPX3, GSTM3, HEBP2, HEY1, HGS, HIP1, HMGCS1, HSP90AA1, HTRA1, ID4,
IDI1, IFI44L, IGFBP5, IL1RN, IMPA2, INSIG1, IPO13, ITGA6, IVNS1ABP, KANK1, KCTD12, KIF14, KLHL21, KLK11, KLK5, KLK6, KRT14, KRT17, KRT23, KRT5, KRT6A, KRT6B, LAMC1, LAMP5, LDB3,
LGALS3BP, LIF, LIMK2, LPIN1, LRP10, LTBP3, LTF, MAGED1, MAN2A1, MAP7, MAPK1IP1L, MARCKS, MARCKSL1, MCM4, MEIS2, MGP, MICALL1, MMD, MME, MSMO1, MTCL1, MUC5AC, MXRA7, MYH11, NBEAL2,
NCALD, NDRG2, NEBL, NEFH, NES, NRP1, OXTR, PAK1, PAN2, PAX5, PCNA, PCOLCE2, PEG10, PERP, PILRB, PIP, PKM, PKP1, PLCB4, PLEKHB1, PLIN1, PLXNC1, POPDC3, PTHLH, PTN,
PYGB, QDPR, RARRES1, RASSF2, RBMS1, RCAN1, REC8, RFNG, RHOBTB1, RIPOR1, RPS4Y1, RRAGD, RRBP1, S100A2, SBF1, SCD, SCGB1D2, SCGB2A2, SERPINB2, SERPINB5, SERPINE2, SFRP1, SH3BGRL, SH3BP4, SH3TC1,
SIRPA, SIRT3, SLC2A10, SLC7A1, SLPI, SMTN, SOX9, SPARC, SPATA20, SPRED2, SPRR1B, SPRY2, SPRY4, SQLE, SRPX, STC2, STK10, SULT1C2, SVIL, SYNM, TACSTD2, TCF4, TCIRG1, TCL1A, TCN1,
TESC, TF, TGFBR2, TIMM17B, TJP2, TLE4, TMX4, TNC, TP63, TRIM29, TRIP6, TSPAN5, TSPYL5, TUBA4A, TUBB6, TUG1, UBR5, VTCN1, WDR37, WIPI1, WWTR1, ZSCAN18

Down-regulated or lower (247):
ABCC3, ABCG2, ACP2, ACSL5, ADAMDEC1, ADCY9, ADGRE5, ADH1C, ADPRM, AGTR1, AHR, AKR7A2, ANG, ANKMY2, AP1M2, ARL6IP1, ASPN, ASS1, ATF3, ATG3, AXL, BAG1, BANK1, BHLHE40, BIRC3,
BST2, CALCOCO2, CASP10, CCL8, CCP110, CD14, CD163, CD3D, CD3E, CD99, CDCP1, CDKN2C, CDS1, CEACAM5, CEACAM7, CEBPB, CHST1, CLCA4, CLDN1, CLDN4, CLDN7, CNOT8, COBL, COL11A1, CSF1R,
CTH, CTSS, CYP1A2, DAZAP2, DCLK1, DCPH1, DHRS9, DMD, DNAJC12, DUOX2, EAPP, ECI2, EEF1A2, EFNA1, EIF5A, ELF3, ELOB, EMP2, EMP3, ENPP1, EPCAM, ERGIC3, ERI2, ESR1, EXOSC4,
EZR, FABP1, FCGBP, FIS1, FMO5, FZD5, GDE1, GFER, GIMAP4, GNG10, GPA33, GPRC5A, GRAMD2B, GRHL2, GRIA2, GULP1, HAPLN1, HBB, HEBP1, HEPH, HERPUD1, HHEX, HLA-DPB1, HLA-DQA1, HLA-DQB1,
HMOX1, HOXB7, HOXC6, HPGD, HPSE, HSD17B6, HTATIP2, IFRD2, IL32, IQCK, IRS2, ITPR3, KCND3, KCNS3, KLRB1, KRT18, KRT20, KRT8, LLGL2, LMO2, LPAR6, LRP4, LUM, MAFB, MAMLD1,
MAOA, MDFIC, MEP1A, MERTK, MMP11, MOCOS, MRPL22, MRPS30, MS4A12, MS4A6A, MT1E, MT1F, MT1G, MT1M, MTMR11, MTUS1, MUC4, MXRA5, MYO1B, MYO5C, MYO6, NAT1, NAT2, NDFIP1, NDUFAB1,
NELL2, NNMT, NOTCH2, NPY1R, NR4A2, NUPR1, NVL, OLFM1, OLFM4, OPHN1, OSBPL10, OSR2, PDGFRA, PID1, PIH1D1, PIM2, PIN1, PIR, PLA2G2A, PLAC8, PLCE1, PLSCR4, PPL, PRR13, PRSS8,
PRUNE2, PSD3, PSMC3, PTEN, PTP4A2, PYCARD, RAB9A, RAMP1, RAP2B, RAPGEF5, RARRES2, REEP5, REG1B, RETREG1, RHOBTB3, RREB1, RSAD2, RTN1, SCAND1, SCUBE2, SECTM1, SELENBP1, SERINC5, SERPINA1, SERPINB6,
SERPINB9, SI, SLC1A1, SLC26A3, SLC35A3, SLC44A4, SLC4A4, SNX10, SORD, SPON1, STAP2, STAT3, SULT1A1, SV2C, SYBU, SYT1, TAC1, TCIM, TDO2, TENM1, TFF1, TFF3, TFPI, TGFBI, TMEM158,
TMEM176B, TMPRSS2, TNFSF10, TPGS2, TRAPPC3, TRIM36, TSC22D1, TSPAN7, TXNIP, UGT2B15, UGT2B17, UQCRC2, USP7, VAMP5, VAMP8, VSIG10, VSIG4, WDR74, ZG16, ZNF217, ZNF552, ZNHIT1
